Organism: Homo sapiens
Source: Enrichr library LINCS L1000 Chem Pert
Set type: genes differentially expressed after treatment with a drug or compound
Resource: https://clue.io/

Up-regulated or higher (68):
AAK1, ADAM11, ADGRL4, ADRB2, AGO1, API5, APMAP, ARID4A, ATF4, ATG12, ATP2C1, CALU, CAPN1, CAPN10, CCT6A, CD33, CDC14B, CDC42BPA, CHPF2, CLEC4A, COQ8A, CYP3A43, DBI, DECR2, DGAT1,
DGCR6L, DHRS12, DNTTIP2, EGFR, EIF2B3, ENPP1, G3BP1, GDPD5, GJD2, GPD2, HBB, HLA-DRA, HMBS, HTR3A, HTRA1, IRS4, ITGB5, JAG1, KCNK7, KIAA0753, KIF1C, LCOR, LHX1, LMX1B, MFNG,
MTMR1, NCAPD2, NPHS1, NPHS2, NPM1, NPRL3, OXA1L, PPFIBP2, PPIA, PPID, PRDM16, STX1A, TMEM230, TRAPPC3, VAV3, VCL, WASHC3, ZKSCAN5

Down-regulated or lower (63):
- HLA-B (major histocompatibility complex, class I, B)
- ZNF821 (zinc finger protein 821)
- PRKCI (protein kinase C iota)
- FXYD5 (FXYD domain containing ion transport regulator 5)
- DPP6 (dipeptidyl peptidase like 6)
- FLJ42627 (uncharacterized LOC645644)
- LINC01565 (long independently transcribed non-coding RNA 1565)
- RRP1B (ribosomal RNA processing 1B)
- HLA-DMA (major histocompatibility complex, class II, DM alpha)
- ERAL1 (Era like 12S mitochondrial rRNA chaperone 1)
- CNOT6 (CCR4-NOT transcription complex subunit 6)
- GOLGB1 (golgin B1)
- CD40 (CD40 molecule)
- FMO2 (flavin containing dimethylaniline monoxygenase 2)
- KDM4C (lysine demethylase 4C)
- EPS8L2 (EPS8 signaling adaptor L2)
- CEP83 (centrosomal protein 83)
- ZNF83 (zinc finger protein 83)
- ELK4 (ETS transcription factor ELK4)
- ERBB3 (erb-b2 receptor tyrosine kinase 3)
- HNRNPH3 (heterogeneous nuclear ribonucleoprotein H3)
- FPGS (folylpolyglutamate synthase)
- ITSN1 (intersectin 1)
- KAZALD1 (Kazal type serine peptidase inhibitor domain 1)
- GOLGA2 (golgin A2)
- EHD1 (EH domain containing 1)
- COX7C (cytochrome c oxidase subunit 7C)
- ADRA1A (adrenoceptor alpha 1A)
- INVS (inversin)
- CEP85 (centrosomal protein 85)
- EED (embryonic ectoderm development)
- IL16 (interleukin 16)
- NTRK2 (neurotrophic receptor tyrosine kinase 2)
- AP1M2 (adaptor related protein complex 1 subunit mu 2)
- CSNK1A1 (casein kinase 1 alpha 1)
- ANK2 (ankyrin 2)
- RNF34 (ring finger protein 34)
- ASGR1 (asialoglycoprotein receptor 1)
- CALM1 (calmodulin 1)
- LINC00588 (long independently transcribed non-coding RNA 588)
- KNOP1 (lysine rich nucleolar protein 1)
- DSP (desmoplakin)
- JMJD7 (jumonji domain containing 7)
- PMAIP1 (phorbol-12-myristate-13-acetate-induced protein 1)
- CD320 (CD320 molecule)
- SESN1 (sestrin 1)
- OR10J1 (olfactory receptor family 10 subfamily J member 1)
- CHL1 (cell adhesion molecule L1 like)
- DYRK1B (dual specificity tyrosine phosphorylation regulated kinase 1B)
- GNRHR (gonadotropin releasing hormone receptor)
- UBE2J1 (ubiquitin conjugating enzyme E2 J1)
- AQP1 (aquaporin 1 (Colton blood group))
- ATP8B2 (ATPase phospholipid transporting 8B2)
- FKBP4 (FKBP prolyl isomerase 4)
- ADH5 (alcohol dehydrogenase 5 (class III), chi polypeptide)
- ZNF148 (zinc finger protein 148)
- DNPH1 (2'-deoxynucleoside 5'-phosphate N-hydrolase 1)
- AK2 (adenylate kinase 2)
- ATXN10 (ataxin 10)
- KLHL21 (kelch like family member 21)
- NREP (neuronal regeneration related protein)
- CHN2 (chimerin 2)
- HNRNPH2 (heterogeneous nuclear ribonucleoprotein H2)

Gene list: CPC006 EFO27 6H-ku-0063794-10.0
